# NCI-16221

Organism: Homo sapiens
Source: Enrichr library LINCS L1000 Chem Pert Consensus Sigs
Set type: genes differentially expressed after treatment with a drug or compound
Resource: https://maayanlab.cloud/sigcom-lincs/#/Download

Up-regulated or higher (246):
MCCC1, SPRR1A, CHGB, AK4, CRNN, FXYD3, HTR2B, GREB1, VAT1, MNS1, DLST, CP, FMO1, RASSF2, MGLL, QPRT, FMO2, SOX17, OSBPL11, KRT13, UPK1B, BAD, TFF1, TIMP4, ASCL1,
ANXA6, NRN1, SLC27A2, CD36, ACKR3, NRCAM, GALNT11, TIE1, RDX, FBLN5, TALDO1, MTCL1, ESR1, MEIS1, REV3L, MMP7, DLK1, SRC, RFTN1, TCIM, GYG1, MSX1, ABCA12, SEC11A, MYH10,
SLC26A2, ALDH3B2, FABP4, CLIC3, POGLUT2, MGST2, FGF9, FSD1, CTSF, TFF2, MSRB2, MATN2, SLC1A3, FNDC3B, GINS1, GLI2, SLCO4A1, VANGL1, CETN2, CLPX, CBLB, CGA, IDO1, TNFSF10, BMP7,
GCH1, HSP90B1, TACSTD2, CTSV, CLEC2B, RRBP1, CYB561, CPS1, HEBP1, PHLPP1, IDH2, GRIA1, ARHGDIB, SHOX2, FANCI, SPRR2B, CA12, NSG1, TMED10, VPS35, APOL1, NAV2, VWF, GPX3, RASGRP1,
VGLL3, GRN, ZSCAN31, PAM, HSPD1, ID4, ELF5, CA3, SELENOP, GATA3, CST7, EPS8L2, ATP6V0E1, SPRR3, CELSR2, TNS1, PLOD2, RIMS3, CDH1, CYP24A1, MAST4, ATP2B4, ALOX5AP, PBX1, FOXC1,
ABCG1, SCD, NMI, HPGD, PTPRM, PLEKHB1, RET, SASH1, RHCG, EIF4E2, OBSL1, LRBA, PALMD, C1S, LGALS3BP, LAMP3, INSM1, SNX5, AHNAK2, MSLN, MOAP1, GBE1, GBP1, MTHFD1, CSRP1,
MFAP5, RASIP1, PGC, LRIG1, SLC17A3, PPP2R5E, TGM3, PHACTR2, IRX5, TRPS1, BST2, ESRP1, SPARC, HS3ST1, ZC3HAV1, RGCC, PTGIS, KLK11, CYFIP1, ZMYM2, CRYAB, UCP2, RETREG1, PCNA, MFGE8,
DLD, CRCT1, TMPRSS11E, CTSH, CAPN6, LMOD1, HSPB8, NPDC1, KLK8, STK26, FTO, SSR4, C1QB, SOSTDC1, PCLAF, CTSG, B4GAT1, PTH2R, TGM1, FZD6, LIMS2, STON1, CDK2AP1, ORMDL2, EFNB3,
HLTF, LAPTM5, AKR1C3, PLTP, FOLR1, TMEM14A, SCEL, ALDH3A1, UNC119B, IFI27, TMEM255A, RBBP8, MYBPC1, AQP1, BBOX1, PDLIM2, LTA4H, OXTR, SERPINB2, PODXL, NUCB1, RAB25, GPNMB, RNF167, ADGRE5,
MREG, DNAJC12, CLIC4, ALDH6A1, NLGN4Y, TNNC1, MBP, IL36G, SPAG16, SPRR1B, EYA2, ZDHHC13, EPCAM, CPVL, LY6D, PRELID3B, KLK10, DDX3Y, PCYOX1, PRELP, FZD10

Down-regulated or lower (248):
ABCA8, ABCC3, ABL1, ACAT2, ADD3, ADGRG2, ADO, ADORA2B, ANKRD10, ANXA2, ARHGEF40, ASPH, ATP6V1B2, AXL, BHLHE41, BID, BLNK, CA2, CAPN2, CCL13, CCL19, CCNB1, CCNG2, CD1E, CD209,
CD44, CD52, CDKN3, CDO1, CEACAM5, CEACAM6, CEACAM7, CEBPB, CFTR, CH25H, CHMP4A, CHST2, CLEC4A, CLEC7A, CLMN, CLU, CNN3, CNOT4, COL11A1, COL9A3, CRIP2, CSAD, CSRNP2, CTDSPL, CTNND1,
CTSK, CXCL1, CXCL8, CYBB, CYP1B1, DAZAP2, DNAJA3, DPYD, DUSP3, DUSP5, EMP3, ENC1, ENTPD1, EPB41L4B, EPHB2, EVI2A, EXT1, EYA1, F13A1, FA2H, FABP1, FCGBP, FEZ1, FGF13, FGL2,
FKBP11, FN1, FPR1, FPR3, FRZB, FST, GABRE, GDE1, GHR, GLUD2, GNE, GOLM1, GPA33, GPX4, GRB7, GSPT2, HK2, HMG20B, HNRNPL, HOXB6, HSPA8, IFI6, IFNGR1, IKZF1, IL13RA1,
IL6ST, IL7, IL7R, IPO13, IRF9, ISCA1, JUN, KCNJ2, KLF5, KLHDC2, KLRB1, KMO, LDLRAP1, LEF1, LEFTY1, LGALS1, LGALS3, LIMCH1, LITAF, LPAR1, LTF, MAGEA1, MAN1A1, MAPK1, MDFIC,
MDK, MFSD1, MKNK1, MMD, MMP3, MNDA, MRPL18, MT1E, MT1G, MT1H, MT1X, MT2A, MTA1, MUC2, MUC4, MXI1, NAIP, NBPF10, NDFIP1, NETO2, NFKBIB, NID2, NKX3-1, NPTX2, NR3C2,
NRGN, NUDT4, NVL, ODC1, OGT, OLFM4, OPN3, PARM1, PDE1A, PDE4D, PDGFRA, PDLIM4, PENK, PF4, PHLDA1, PIGR, PIM2, PIP5K1B, PLAU, PLPP2, PMP22, PON2, POPDC3, PPBP, PPFIBP2,
PPP3CA, PRKCB, PRPF4, PSAT1, PSD3, PTBP1, PTGDS, PTPRD, PTPRG, PTPRK, RAPGEF5, RCAN2, RCBTB2, REG1A, REG1B, RELB, RELN, REX1BD, RGL1, RGS2, RIN2, ROBO1, RTN1, S100A8, SEMA3C,
SERINC5, SERPINI1, SGCE, SHB, SHC1, SHTN1, SLC12A2, SLC20A1, SLC26A3, SLC27A3, SLF2, SNAI2, SNX13, SOS2, SOX9, SPRY1, SSX1, ST6GAL1, STAC, STEAP1, STK17A, STT3A, TBX3, TDO2, TENT4A,
TES, TGFBI, TGIF1, TMC5, TMEM70, TMT1A, TOB1, TOMM34, TPD52, TPK1, TSPAN8, TTLL7, TWIST1, UAP1, UBE2E3, UPP1, WNT5B, WWC3, XPO7, ZBTB18, ZG16, ZNF532, ZNF586
